# MTOR CPC013 MCF7 6H:BRD-K29733039-001-01-1:10

Organism: Homo sapiens
Source: KEA3, L1000FWD kinase drug targets library
Content: genes that change under drugs that target the kinase (L1000)

Genes (439):
SPRED2, FXYD3, CALB1, FAR2, SMAD3, ARID1A, RPS6KA3, OLFM4, TBC1D16, DENND2B, RTN1, CANT1, ZNF83, PTPRG, CLDN5, STXBP2, HMOX1, GATA3, TNC, C6, ANXA1, SLC5A3, MALL, TPBG, VWF,
ACSL1, ADGRG2, AGRN, MUC16, NOSIP, SGK1, PELI1, SPINK1, S100A12, HLA-DQA1, ACP5, ACOT9, DST, FADS1, CRK, MXI1, DLG5, ENPP2, LYPD1, ARG2, SCD, HTATIP2, TPPP3, IGF2BP3, YWHAB,
GPC4, CCN3, C2CD2, SLPI, AKR1B10, CCL19, LCN2, CAMP, RBP4, COLEC12, TFRC, HMGCS2, INHBE, MYO6, SLC25A1, PECAM1, ETF1, ALG13, MGAM, BEX4, MED21, PRP4K, PAN2, DCN, DPYSL2,
MT1M, RNF167, CYFIP2, TGOLN2, MIR22HG, ALDOB, SFN, CYCS, CYP26A1, CDC25B, ANKRD13C-DT, PKIA, C4BPA, FLOT1, ANPEP, ALDH6A1, SH3BGR, GREB1, MCAM, CYP11B1, P2RX4, IGF1R, ATP2B4, INHBB, MAGEA5P,
TMEM47, HOXB7, COX7A1, PPP1R2, CFH, GJA1, RTN2, APOH, CSF1R, AQP1, PLXNA1, CRIM1, IGFBP7, PPIC, AMDHD2, MAT2A, TGFBR2, PKD1P1, TM6SF1, CRISP3, CNPY2, EGFR, ACP6, ERMP1, CHI3L1,
EIF4B, CRP, TBX3, NOP53, KCTD12, SLC1A1, CLIC5, MAPRE1, LRRN3, GAA, CORO1A, HIGD2A, TSPAN8, PMM2, CHAC1, SCG5, NETO2, TMSB15A, KDELR1, DEPTOR, ITGA6, EPHB4, CRISPLD2, ERBB2, MLPH,
CDCP1, HLA-C, ME1, SATB2, DPYSL3, HPGD, COG7, PPDPF, SLC38A1, GOLGA8H, STC2, TARBP1, RAC2, PTGDS, LDHB, ENO2, YPEL1, ACAT2, ASCL1, TCP1, SLC39A6, WDR59, NME4, TGFA, MARCO,
ACP1, NUP98, SLC6A8, DDX21, SPATA20, ALDH7A1, GNG11, SLC2A10, ID1, SULF1, FHL1, COL18A1, KRT6A, TAC1, CYP2E1, ATP8B1, MICAL2, PRELP, ORM1, XPNPEP1, TMEM45A, S100P, ALDH1A1, TOP2A, TRIP6,
MAGEA3, FGFR3, SCGB1A1, PNKP, HDAC9, EFHC2, TFF1, CYP4F3, ERBB4, GP2, RAD21, TM4SF4, MMP14, C7, TBPL1, PLAU, GRIA2, PSPH, BTG3, TUBA4A, CDK19, PFDN2, DEFA4, ITM2A, TMEM11,
LTF, ZMYND8, TIMP1, SERPINA3, SEMA4C, PHLDA1, PTN, GOLGA8A, NOL3, IL13RA2, TPSAB1, SFRP1, BTN3A2, MAGEA12, PSMD3, ZBTB18, MMP10, IFITM1, NME3, EMID1, HSD17B12, PIEZO1, ADD3, UBE2N, S100A8,
SPON2, CYP4B1, ST3GAL5, CRABP2, AMIGO2, NLGN4X, KAZN, NELL2, KCNN4, LPL, FXYD5, TIMP3, CCNH, TLE1, GSE1, HSPA1A, CXCL9, IRX5, SPEN, CKS2, C4BPB, SPDEF, ALCAM, HOXA5, S100A10,
G0S2, ATXN1, HNMT, SLC35E1, ZNF721, H2AC6, SLC27A2, NAT1, IL7R, ATF3, HSPA2, ACSL3, DBT, MZT2B, SH3TC1, CYP1B1, MSLN, DDX17, TIPARP, USP34, MCL1, SELENOP, PGAM1, MPO, MYO1C,
COPS3, SLC35A3, RXRA, EIF1AX, TPD52L1, PARD3, HAUS4, SLC37A4, NAV2, CAMK2N1, ALB, HIGD1A, CX3CR1, HLA-B, CTTN, CLC, RPL27A, WNT5B, CNPY3, ASAP3, ALDH3A2, PEX11A, PCK1, PLPP3, CLDN3,
NUPR1, IFITM3, CDK12, GALNT10, ICAM2, AHNAK, EFHD1, CXCL12, SLC2A4RG, ATP5MG, SOCS1, VNN1, AKAP12, BAX, MME, VCAN, S100A2, RABGGTB, CALM1, ACKR1, TPP1, ATP6V0B, MTA1, GSTA4, P2RX5,
CBLB, LYPD3, XYLT1, NRIP1, MEX3D, ITFG1, PCMT1, SLCO3A1, SLC25A32, GCA, CD93, ACADVL, TRIL, CTSS, LYZ, YKT6, CYP11A1, CHMP4A, RAPGEF4, OXA1L, NR4A1, IRF9, RAB38, ALOX5, ODC1,
LRRFIP1, SRSF2, H2BC12, MT1X, G3BP2, TSPYL5, SERPINA1, CCL21, MYH11, OBSL1, CD24, H4C3, CAP2, GADD45B, SC5D, RPIA, ERBB3, IMPA1, H2AC25, HEATR1, PSCA, PRKAR1A, CTBP1, FZD7, DSP,
ERLIN2, KLRK1, FAM107A, NPEPL1, TXNIP, S100A14, IDH3A, MED24, CAMK1, FABP5, MACF1, RBM3, COCH, PRSS3, SH2B3, CD99, RIN2, WT1, DARS1, NR2F2, DNM1L, CAST, NID1, STEAP1, BMP6,
CASP4, TACSTD2, PRF1, VSNL1, FBN2, GATM, ABCC3, C1QTNF3, SKIC8, SGPL1, LOX, SDC3, MAGEA6, TTPAL
